Organism: Homo sapiens
Source: Enrichr library LINCS L1000 Chem Pert Consensus Sigs
Set type: genes differentially expressed after treatment with a drug or compound
Resource: https://maayanlab.cloud/sigcom-lincs/#/Download

Up-regulated or higher (248):
ABCF1, ABL1, ACAA2, ACKR3, ADAMTS5, ADGRG2, ADGRG6, ADIRF, AKAP7, AKIRIN1, AKR1A1, AKR1C1, AKR1C2, AMIGO2, ANGPT2, ANKRD11, ANO1, ANXA10, ANXA13, AOC3, ARHGEF6, ASPA, ATP6V1D, BBOX1, BHLHE41,
BIRC2, BOP1, BPGM, BRD2, C1GALT1, CACYBP, CAP1, CAPN1, CCL18, CCNB1, CCT2, CD34, CDC20, CDKN2A, CDKN2C, CEBPZ, CFD, CHI3L1, CIAPIN1, CKS1B, CLIC4, CNIH4, CNPY3, CPB1, CRIP1,
CRLF1, CRYAB, CTSD, CX3CL1, CXCL1, CXCL2, CXCL5, CYBA, CYP24A1, CYP3A5, DMTN, DNAJB6, DPYSL2, DPYSL3, DYSF, E2F2, ECH1, EFHD1, EFHD2, EHBP1L1, ELAC2, EML3, EN1, ESR1, EVA1B,
FABP4, FABP5, FAXDC2, FGF13, FLNC, FLT3, FTO, FYN, GABRP, GAS1, GATA6, GDPD5, GLA, GLYAT, GNA11, GNA15, GNAI2, GNG11, GPER1, GRB14, HMGN5, HOXA5, HOXC6, HP, HS1BP3,
HS3ST2, HSPA1A, HSPB8, ID2, IGF1, IL15, IRS1, ITGB2, KCNE4, KCNMB1, KIF5B, KLF13, KLHL21, KMO, KPNA2, KRAS, KRT15, KRT18, LACTB2, LGALS1, LGR4, LRCH4, LSM5, LTBP3, LY75,
MAOB, MAP7, MAPT, MBOAT7, MBP, MCAM, MGST3, MID1, MLLT11, MME, MRPS30, MSLN, MTA1, MYLK, NAA15, NAP1L1, NBEAL2, NCALD, NIT2, NNMT, NOSIP, NOVA1, NPRL2, NPY1R, NR3C1,
NRIP1, NVL, NXT2, OAT, PAEP, PCK1, PCLAF, PCNA, PDZK1, PECR, PEG3, PIEZO2, PLAAT1, PLAAT3, PLCB3, PLIN1, PLK1, PLK2, PLPP2, PLXND1, POP5, PPARG, PPP1R1A, PROM1, PSMD4,
PTGDS, PTK2, PTN, R3HDM4, RAB4A, RAPGEF5, RASA4, RBBP8, RBM38, RETREG1, RFC5, RGCC, RIOK3, RNF11, RPP38, RTN2, RUVBL1, SCGB2A2, SCRG1, SELL, SERPINA5, SERPINB6, SGK1, SH3BGRL, SHB,
SIK1, SLC17A9, SLC1A1, SLC22A1, SLC25A37, SLC2A3, SLC38A1, SLC38A6, SLC47A1, SMARCD3, SPART, SPINK1, ST6GALNAC5, STAG2, STEAP1, SYNM, TBX3, TECR, TEX10, TFDP1, TFPI, TFPI2, TGFBR3, THAP11, TMEM100,
TMEM255A, TNK2, TNS1, TPM2, TRIM28, TRIM58, TRPS1, TSPAN12, TTC39A, TUBB6, TYROBP, UBE2S, UFM1, UROD, VAMP1, VAV3, VCAM1, VCPKMT, VNN1, VPS4B, VWA1, WDTC1, ZYX

Down-regulated or lower (244):
NDRG1, FABP7, CD70, COPS7A, MYO1D, CORO2B, EDNRB, MT1G, PLCB1, RCBTB2, RELB, DPAGT1, LTBP1, PTX3, TPD52, PLCB4, FCER1A, TSPAN4, COCH, EAPP, MAFB, EED, FUCA1, CADPS2, CYFIP2,
TPD52L1, KDM5B, PTPRN2, PTPRK, PAFAH1B1, NRCAM, SELENOP, SLC4A4, CCP110, LRRC15, ABCC1, INSM1, ENTPD1, ASL, SC5D, MT1E, S100B, PDP1, RAB38, RGS20, HBB, DAZAP2, POSTN, ZIC1, TBX2,
NTS, CORO1A, UBE4A, DKK1, JPT2, BNIP3, CHN2, BAZ1A, NPTX2, GPM6A, BEX1, CALB1, ALDH6A1, ASPN, SH3GL2, LTF, GUSB, NDUFA3, ACLY, FBN1, NUDCD3, ZNF217, CLCA2, FRY, BASP1,
PAK1, RND3, SHOX2, GATA2, ATF5, RAD51C, LRP12, RAD23B, S100A2, CALML5, SOCS2, RPS26, PRKCA, APLP2, PLA2G4A, HK2, ADORA2B, SSBP2, AOX1, TIPARP, RPS6KA2, ARHGAP32, PLTP, LAMP3, CDHR1,
CHST2, FKBP4, CKAP4, SCG5, MT1H, PLAGL1, FEZ1, PRAME, KRT81, RPS5, ABCA1, GALNT7, DCLK1, C1R, GRB7, GCH1, RIPOR2, AKT3, TGFA, GOLM1, PPBP, S100P, IL1B, TNKS2, ADGRG1,
ATP9A, TSPAN7, PI3, F3, CSGALNACT1, SLC2A10, GLUL, ST8SIA4, PTPRZ1, UBR7, MEF2C, FKBP5, SUPV3L1, CHN1, FOXN3, SCN3A, CBFA2T3, STARD3, LEF1, ZNF395, PPIC, ACKR1, LGALS3BP, SERPINB2, BACE2,
ARNT2, SLC25A46, IRF9, TNFSF10, GRIA2, CSTA, TIMM9, TRIB2, ANK3, ALCAM, IL27RA, KRT6A, GRAMD2B, CEMIP, PIP5K1B, NEBL, RUBCNL, CADM1, PGAP3, SPTSSA, KMT2A, DDIT4, CYCS, MT1F, FZD6,
RRS1, CD40, LMO4, TARP, IDE, PKIA, BAX, FOSL1, PREPL, NELL2, CDK19, SLC7A1, BAMBI, CCL4, ROBO1, SORL1, SCARB2, CHGB, HLA-DRA, METRN, TSPAN31, AQP3, TACSTD2, CEACAM5, CRISPLD2,
SYT1, EZR, CRISP3, SEL1L, MET, ARCN1, GIMAP6, AUTS2, EPB41L4B, HLTF, NEO1, ALDH1A1, IFITM1, STK38L, CHMP6, CEACAM6, MAGI2, MT1HL1, FBN2, SYNE2, FMOD, TNS3, PNKP, MSANTD2, HERC6,
CNR1, PHKA1, GSTM3, ZFP36L2, CANX, C2CD2, S100A7, MAN2A1, CXADR, IGFBP5, GPNMB, SPTBN1, SRPRA, GABRB1, CARMIL1, KIFAP3, ABHD11, COG7, ANXA3

Set: DFB
